Organism: Homo sapiens
Source: Enrichr library LINCS L1000 Chem Pert
Set type: genes differentially expressed after treatment with a drug or compound
Resource: https://clue.io/

Up-regulated or higher (137):
- ABLIM1 (actin binding LIM protein 1)
- ACO1 (aconitase 1)
- ADAR (adenosine deaminase RNA specific)
- AGAP2 (ArfGAP with GTPase domain, ankyrin repeat and PH domain 2)
- AGL (amylo-alpha-1,6-glucosidase and 4-alpha-glucanotransferase)
- AGO2 (argonaute RISC catalytic component 2)
- AKR1B1 (aldo-keto reductase family 1 member B)
- ALDH3A1 (aldehyde dehydrogenase 3 family member A1)
- AMACR (alpha-methylacyl-CoA racemase)
- ANKRD17 (ankyrin repeat domain 17)
- ANP32A (acidic nuclear phosphoprotein 32 family member A)
- ANXA11 (annexin A11)
- APBB2 (amyloid beta precursor protein binding family B member 2)
- APEH (acylaminoacyl-peptide hydrolase)
- APOE (apolipoprotein E)
- APPBP2 (amyloid beta precursor protein binding protein 2)
- AQP1 (aquaporin 1 (Colton blood group))
- ARHGAP19 (Rho GTPase activating protein 19)
- ARHGAP22 (Rho GTPase activating protein 22)
- ARL6IP1 (ARL6 interacting reticulophagy regulator 1)
- ATF1 (activating transcription factor 1)
- ATF4 (activating transcription factor 4)
- ATG10 (autophagy related 10)
- ATP11A (ATPase phospholipid transporting 11A)
- ATP1A1 (ATPase Na+/K+ transporting subunit alpha 1)
- ATP2B1 (ATPase plasma membrane Ca2+ transporting 1)
- ATP2B3 (ATPase plasma membrane Ca2+ transporting 3)
- ATP2C1 (ATPase secretory pathway Ca2+ transporting 1)
- ATP2C2 (ATPase secretory pathway Ca2+ transporting 2)
- ATP5F1D (ATP synthase F1 subunit delta)
- ATP6V1E1 (ATPase H+ transporting V1 subunit E1)
- ATXN10 (ataxin 10)
- ATXN7L1 (ataxin 7 like 1)
- B4GALT4 (beta-1,4-galactosyltransferase 4)
- BAHCC1 (BAH domain and coiled-coil containing 1)
- BAZ2A (bromodomain adjacent to zinc finger domain 2A)
- BBX (BBX high mobility group box domain containing)
- BCKDK (branched chain keto acid dehydrogenase kinase)
- BCL10 (BCL10 immune signaling adaptor)
- BCL6 (BCL6 transcription repressor)
- BCLAF1 (BCL2 associated transcription factor 1)
- BICD2 (BICD cargo adaptor 2)
- BIRC2 (baculoviral IAP repeat containing 2)
- BLZF1 (basic leucine zipper nuclear factor 1)
- BRS3 (bombesin receptor subtype 3)
- BTNL3 (butyrophilin like 3)
- CA4 (carbonic anhydrase 4)
- CARMIL1 (capping protein regulator and myosin 1 linker 1)
- CASP1 (caspase 1)
- CCDC144A (coiled-coil domain containing 144A)
- CCDC15 (coiled-coil domain containing 15)
- CCND1 (cyclin D1)
- CD3G (CD3 gamma subunit of T-cell receptor complex)
- CD4 (CD4 molecule)
- CDC14B (cell division cycle 14B)
- CDK17 (cyclin dependent kinase 17)
- CELSR1 (cadherin EGF LAG seven-pass G-type receptor 1)
- CENPS (centromere protein S)
- CEP72 (centrosomal protein 72)
- CHMP1B (charged multivesicular body protein 1B)
- CHMP6 (charged multivesicular body protein 6)
- CLCA2 (chloride channel accessory 2)
- CLDN7 (claudin 7)
- CLN8 (CLN8 transmembrane ER and ERGIC protein)
- CLPTM1 (CLPTM1 regulator of GABA type A receptor forward trafficking)
- CNPY2 (canopy FGF signaling regulator 2)
- CTBP2 (C-terminal binding protein 2)
- CTRB2 (chymotrypsinogen B2)
- CXCL9 (C-X-C motif chemokine ligand 9)
- CYB5B (cytochrome b5 type B)
- DHRS7 (dehydrogenase/reductase 7)
- DIPK2B (divergent protein kinase domain 2B)
- DLEC1 (DLEC1 cilia and flagella associated protein)
- DLGAP1 (DLG associated protein 1)
- DTNA (dystrobrevin alpha)
- EDEM3 (ER degradation enhancing alpha-mannosidase like protein 3)
- EHD1 (EH domain containing 1)
- EIF4E (eukaryotic translation initiation factor 4E)
- EMC7 (ER membrane protein complex subunit 7)
- ENDOU (endonuclease, poly(U) specific)
- EPB41L3 (erythrocyte membrane protein band 4.1 like 3)
- EPHA3 (EPH receptor A3)
- ESR1 (estrogen receptor 1)
- FAIM (Fas apoptotic inhibitory molecule)
- FBLN1 (fibulin 1)
- FKBP1A (FKBP prolyl isomerase 1A)
- GLP2R (glucagon like peptide 2 receptor)
- GLUL (glutamate-ammonia ligase)
- GNL3LP1 (G protein nucleolar 3 like pseudogene 1)
- GTF2H3 (general transcription factor IIH subunit 3)
- HAVCR1 (hepatitis A virus cellular receptor 1)
- HDAC6 (histone deacetylase 6)
- HERC6 (HECT and RLD domain containing E3 ubiquitin protein ligase family member 6)
- HLF (HLF transcription factor, PAR bZIP family member)
- HNF4G (hepatocyte nuclear factor 4 gamma)
- HNRNPAB (heterogeneous nuclear ribonucleoprotein A/B)
- HNRNPH3 (heterogeneous nuclear ribonucleoprotein H3)
- HTR5A (5-hydroxytryptamine receptor 5A)
- IFNA2 (interferon alpha 2)
- IL4R (interleukin 4 receptor)
- ILK (integrin linked kinase)
- ITGA2B (integrin subunit alpha 2b)
- ITSN1 (intersectin 1)
- KCNJ12 (potassium inwardly rectifying channel subfamily J member 12)
- KIF5B (kinesin family member 5B)
- KIF5C (kinesin family member 5C)
- KIRREL1 (kirre like nephrin family adhesion molecule 1)
- KLHL21 (kelch like family member 21)
- KRT4 (keratin 4)
- LOXL3 (lysyl oxidase like 3)
- MAGED2 (MAGE family member D2)
- MCM3 (minichromosome maintenance complex component 3)
- MRPL11 (mitochondrial ribosomal protein L11)
- NOS3 (nitric oxide synthase 3)
- NSUN5P1 (NSUN5 pseudogene 1)
- NUP62 (nucleoporin 62)
- OR2B2 (olfactory receptor family 2 subfamily B member 2)
- PDE4DIP (phosphodiesterase 4D interacting protein)
- PEA15 (proliferation and apoptosis adaptor protein 15)
- PHKB (phosphorylase kinase regulatory subunit beta)
- PLS1 (plastin 1)
- POLD4 (DNA polymerase delta 4, accessory subunit)
- PON1 (paraoxonase 1)
- PSMD9 (proteasome 26S subunit, non-ATPase 9)
- PTK2B (protein tyrosine kinase 2 beta)
- RAB11FIP2 (RAB11 family interacting protein 2)
- RNGTT (RNA guanylyltransferase and 5'-phosphatase)
- RTF2 (replication termination factor 2)
- SIRT3 (sirtuin 3)
- UBQLN2 (ubiquilin 2)
- UTP14A (UTP14A small subunit processome component)
- WDR83OS (WD repeat domain 83 opposite strand)
- XBP1 (X-box binding protein 1)
- XRCC4 (X-ray repair cross complementing 4)
- ZC3H7B (zinc finger CCCH-type containing 7B)
- ZNF443 (zinc finger protein 443)
- ZNF451 (zinc finger protein 451)

Down-regulated or lower (77):
EHBP1, CASKIN2, C6orf62, HUS1, HMBS, SPINK2, PRMT8, CACNA1I, NFIB, CERK, COPB2, PPWD1, CDK1, ACAA2, ETF1, CPNE6, PDPK1, KYAT3, AICDA, MYCBP2, AKAP13, ANKRD27, COPS7B, ZNF407, HUNK,
IKBKB, ZNF862, IFT122, CHIC2, ANKRD12, NRP1, CDK16, FGA, MLEC, GZMK, ALDH4A1, BAD, CD7, DAXX, COPS8, ARID4B, CDC14B, CRLF1, JMJD7, ITGB4, NOTCH2, SYNRG, TADA3, CBLL1, KAT8,
CREB1, CEP97, BTF3P11, BTN3A1, MYO1F, ZNF821, MBNL2, EPB41L1, LSR, COX7A2, LAMP2, GP9, COPZ1, GPATCH3, TWF2, PIGF, IGHM, COX7B, EP300, CD81, COQ8A, NR4A2, IL17RC, CLN3, KRT31,
NR1H2, OGDH

Set: CPC006 OV7 6H-ingenol 3, 20-dibenzoate-10.0
